# TEFM

Organism: Homo sapiens
Source: CM4AI KOLF21J CRISPRi Gene Perturbation Atlas, Harmonizome

Up-regulated genes (217):
ABI2, ACKR3, ACP5, ADAMTS15, ADAMTSL1, AGR3, ALKBH7, ALPG, ANKRD33, APOH, APOL1, ARSH, ASB11, ASTL, ATP6V0D2, BCL2L15, BICC1, BNIP3, BRDT, C1orf185, C1orf232, C8G, CALHM5, CASS4, CCL5,
CD28, CD34, CDK7, CDYL, CFAP61, CFB, CIDEC, CLDN22, CNTNAP2, CPO, CTSF, CYP2C9, CYP4F12, DCT, DDX55, DGKB, DHPS, DNAJC5G, DOC2A, DOK2, DRD2, DSPP, DUSP29, ECRG4, EEF1A1,
ELOVL3, ENTPD3, ERAS, FAM117B, FAM135B, FAM171A1, FAM180A, FBXO41, FGF16, FRMPD1, FTL, GARIN1A, GCLM, GCSAM, GDPGP1, GGT6, GIPC3, GLRA3, GNAO1, GPR142, GRAP, GTPBP3, GUK1, H3-5, HCRT,
HERC4, HGS, HK3, HLA-DQA2, HR, HRH4, HSPA13, HSPB9, IL21R, IL31RA, IMPA1, INAVA, KCNE4, KCNU1, KIAA1755, KLHL1, KLRK1, KNG1, LARS1, LIPG, LOC124903317, LOC124906892, LTF, LY6K, LY96,
MAEL, MC5R, MEIOSIN, METTL21C, MEX3B, MFAP5, MKRN3, MMP13, MON1B, MOV10L1, MRC1, MTX2, MUC20, MUCL3, MYEOV, MYF6, NACA2, NCR1, NELFA, NOX3, NUP58, OR1A1, OR2T8, OR2V2, OR51I2,
OR52A5, OR56B1, OR56B2, OR5K1, OR6B1, PCDHGB4, PCSK7, PECR, PFDN5, PIGP, PMS1, PNKD, POGLUT3, POLR1H, PPARGC1A, PRSS33, PRSS35, PRSS37, PSORS1C2, QRFP, RAB10, RBBP8NL, RBPJL, RHCG, RNF225,
RPL30, RPL39, RPLP2, RPS13, RPS3, RPS3A, RPS4X, RTN4RL1, S100A1, S100Z, SCGB3A1, SDHA, SDSL, SEPTIN2, SERPINB3, SFRP5, SGCA, SH3PXD2B, SIDT1, SLC35G5, SLC4A7, SMIM31, SPATA31A1, SPATA9, SPI1,
SPIRE1, STOML2, TBC1D28, TBX20, TCAP, THY1, TM4SF4, TMEM106B, TMEM64, TMIGD3, TMPRSS9, TOMM7, TRIM55, TRIM77, TSPAN17, TSPAN19, TSPAN32, UBE2C, UBE2NL, UBL5, UGP2, UGT1A7, USE1, VSNL1, VWA7,
VWA8, WAC, WDR11, XPNPEP2, YWHAE, ZBED6, ZC2HC1B, ZC3H12D, ZFP62, ZNF221, ZNF280C, ZNF556, ZNF644, ZNF670, ZNF703, ZNF766, ZNF844
